CPC008 MCF7 24H-ncgc00182913-03-10.0
Homo sapiens, Enrichr library LINCS L1000 Chem Pert

Set type: genes differentially expressed after treatment with a drug or compound
Resource: https://clue.io/

Up-regulated or higher (92):
AAGAB, AASS, ABCC5, ADA, ADAMTS8, ADCK2, ADCYAP1, ALDH1A3, ANKRA2, APEH, ARHGAP19, ART3, ASMTL, ATP6V1E1, BRD3OS, C1orf56, CCKBR, CDC42EP4, CEP104, CFH, CLCNKB, CLEC16A, CPD, CTBP2, CYP1A2,
DAPK1, DKFZP434A062, DPYSL4, DTNA, GAPDH, HAVCR1, HCRT, HHLA1, IFT81, IL16, IMPG1, IRS4, ITGBL1, ITIH3, KAT7, KCNJ12, KCNS3, KHDRBS1, KHDRBS3, KHSRP, KNG1, KRT4, LGALS8, LRP2, LSM14A,
MAPRE3, MARS1, MPP3, MRPL15, MTERF4, MTF2, MVB12B, NPAS2, NPHP4, NPM1, NPRL3, NR0B1, NR0B2, NR4A1, NRG1, NRIP3, NRXN3, NYX, OGFOD1, OTOF, PARM1, PPP2R5B, PRPF18, PRY, PTPRB,
PTPRC, SERPINA6, SHTN1, SOS2, TAF6, TAPBPL, TBC1D1, TDRD3, TMEM161A, WASHC3, WIPF1, XRCC4, ZBTB24, ZCCHC24, ZWINT, ZXDB, ZXDC

Down-regulated or lower (143):
ACAT2, ACTG1, ADGRG3, ADM, ADSS2, AKAP13, AMIGO2, ANK2, AP1M2, AP1S1, ARHGAP33, ARHGAP35, ARHGEF18, ARL4C, ARL6IP1, ATG9A, ATP2A3, ATP2B2, BABAM2, BACE2, BAHD1, BCLAF1, BECN1, BFAR, BLVRA,
C6orf62, CA12, CACNB1, CALM1, CAPRIN2, CASP10, CASP2, CCDC33, CCDC40, CD207, CD7, CDC34, CEACAM1, CEBPE, CENPM, CEP83, CGGBP1, CHD7, CHRNG, CIB2, CIRBP, CISD1, CLUL1, CMPK1, COL1A1,
COL8A1, COPS7A, COPS7B, COPS8, CPNE3, CREB3L1, CREBBP, CREBZF, CTNND1, CYP3A43, DCP1A, DCPS, DEPDC1, DHRS2, DLEC1, DNAJC2, DNPH1, DOCK6, DR1, DRD1, DSCR4, DUSP3, DUSP4, EBP, EDA2R,
EN1, EPB41L1, ERAP1, ERBB2, ERBB3, FASTKD2, FBLN5, FH, FMO6P, GABRB3, GAR1, GFI1B, GH1, GHRHR, GNG11, GNG12, GULP1, H2AC11, H4C4, HADH, HADHB, HEBP1, HGF, HLF, HLTF,
HMGCR, HMGCS1, HS2ST1, INPP1, ITGA10, KHDC4, LSR, MAP2K7, METRN, MRPS16, MTCL1, OPLAH, PIN1, PLXNA1, PLXND1, POLE2, PRB1, PRKACA, PSME2, PYGL, R3HDM4, RAI14, RALA, RETREG2, RFPL2,
RPL18, RSRP1, SATB1, SLC25A14, SLC3A2, SMARCA4, TFDP1, TICAM1, TMCO1, TNFRSF4, TPD52L2, TSPAN6, TSPOAP1, UFM1, WASHC4, WIPI1, ZNF274, ZNF586
